Organism: Homo sapiens
Source: ChEA3 benchmark signatures
Content: genes that go up after a single transcription factor is knocked out, knocked down or overexpressed (GEO study)

Genes (177):
ACTB, AKT3, AP2M1, ASPM, BAZ1A, BMI1, BRD2, BRD3, C1QBP, CALD1, CALM3, CALR, CAMSAP1, CCT3, CCT4, CDK1, CKMT1A, COA6, COMMD3-BMI1, CYCS, DDX3X, DFFA, DNAJA1, DNMT1, EEF1G,
EI24, EIF4A1, EIF4EBP2, EIF4G1, EIF5, EIF5A, EIF5B, ENTR1, FAU, FOXC1, GDI2, GLO1, GMNN, GNB1, GNB4, GRWD1, GTF2H2C, GTF3C4, GTF3C5, H2AC19, H4C3, HBS1L, HDAC2, HDGF, HLTF,
HMGB1, HMGB1P5, HNRNPF, HOXA9, HSP90AA1, HSPA1B, HSPA5, HSPA8, KIF1C, KIF5B, KTN1, MARCKS, MCM10, MED24, MEGF8, MKI67, MPRIP, MSH6, MT-CO2, MT-ND2, MTPN, MTRNR2L1, MTRNR2L11, MTRNR2L12, MTRNR2L4,
MTRNR2L6, MTRNR2L8, MYH10, NCOR1, NFAT5, NOMO1, NR2F1, NSMF, NUCKS1, NUFIP2, NUP50, NUSAP1, OAZ1, PA2G4, PCBP1, PCDH7, PERP, PKNOX2, PLCG2, POLR2A, POMZP3, PPIG, PRPF8, PRRC2C, PSMD8,
PTMA, PTMS, RABEP1, RABL6, RACK1, RANBP1, RANGAP1, RBBP6, RBM25, RNPS1, RPL21P75, RPL22L1, RPL23, RPL23A, RPL26, RPL35, RPL35A, RPL36, RPL39, RPL5, RPL7, RPL7A, RPL7L1, RPL8, RPL9,
RPS10, RPS15, RPS15A, RPS17, RPS19, RPS24, RPS2P5, RPS3A, RPS4X, RPS6, RPS7, RPS8, S100A9, SC5D, SCML1, SEC16A, SETX, SHLD2, SMC4, SMG5, SNRPD3, SOD2, SPECC1L, SPEN, SRRM2,
SRRT, SRSF1, SRSF6, SURF4, TASOR2, TCP1, TMPO, TOP2A, TRA2B, TSPYL1, TTLL12, TUBB4B, UBB, UBE2G2, UHMK1, UPF2, VIM, WAC, WDR5, XRCC6, YME1L1, YWHAE, ZC3HAV1, ZCCHC12, ZIC5,
ZNF146, ZNF503

Experiment: ATF4 KO HEK293 HUMAN GSE97384 RNASEQ UP
